Organism: Mus musculus
Source: Enrichr library Drug Perturbations from GEO
Set type: genes differentially expressed after treatment with a drug or compound
Resource: http://www.ncbi.nlm.nih.gov/geo/

Up-regulated or higher (289):
Gm10221 Ptbp3 Plk4 F2r Romo1 Ndufb8 GM19286 Chek1 Cyc1 Arhgdib Cbfb Hat1 Txn1 6430706D22Rik Sem1 Grcc10 Ndufa8 Gng5 Ect2 Plk3 Mcm3 Rpl12-ps1 Rbl1 S100a6 Ndufa9
Cdk4 Ostc Ptma 2610524H06Rik Myl12b Capzb Abracl Sprr1b Sec61a1 Vamp5 Atp5mk Mrps14 Dek Mrpl51 Pgk1 Nop10 Mpc2 Atp1b3 Timm13 Spg21 Sdhb Ppa1 Qdpr Ei24 Gm11847
Mrpl18 Pdk3 Nudt19 Prdx4 Cox7c Mrfap1 Mrpl35 Arpc2 Psmc6 Fkbp4 Snrpg Bzw2 Krtcap2 Hmgn2-ps1 Atp5if1 Sfxn1 Atp5pf Selenof Rps11 Uqcrc2 Acaa2 Rpl34 1110004F10Rik Ddb1 Hbb-b1
Pcbd2 Ube2r2 Socs2 5730408K05Rik Ahcy Ndufb2 Rps19 Slc25a4 Npm1 Fh1 Apbb1ip Rplp1 Steep1 Cyfip1 Cox6a1 Mrps21 Strap Cct7 Rbbp4 Gpi1 Rbm3 Sumo3 Gm15772 Tuba1c Actb
Sec61g Rps15a Timm23 Rer1 Ube2g1 Sf3b6 Pcbp2 Rps27a Rpl37 Wdhd1 Ctps1 Frrs1 Rbx1 Siva1 Psma7 Psmb9 Ly6a Gart Rps16-ps2 Psmb4 Micos10 Pkp4 Ran Ppid Snhg6
Rpsa-ps10 Rpl36a Hsd17b10 Psma3 Cox6c Pmpcb Abcg2 Hint1 Park7 Cks1b Skp1 Banf1 Eci2 Cbx3 Tomm7 Rpn2 Ubl5 Polr2f Mad2l1 Emp3 E2f8 Snrpe Snrnp25 Mrpl27 Hmgn1
Sec11a Srsf3 Rab26os Ndufb5 Xpo1 Cops6 Hprt1 Rps23 S100a10 Ndufa2 Ubb Fkbp2 Hmgb3 Pon2 Sypl1 Hnrnpa2b1 GM19947 Fkbp1a Cdca7l Rps17 Snrpd2 Atp5po Psma5 Tmem160 Pgm2
Cox7b Ptges3 Cyb5r4 Uqcrb Psma6 Smarcc1 Ranbp1 Dscaml1 Selenoh Top2a Itgav Chchd3 Lsm7 Ddit4 Ybx3 Set H2ac6 Actr2 Prdx1 Etfa Ccna2 Pgam1 Tra2b Cyba Hsd17b12
H2az2 Glrx3 Brk1 Mki67 Anxa1 Myadm Polr2k Cetn3 Rpl18 Cdc6 Dtymk Rpn1 U2af1 Fmc1 Tomm70a Snhg1 Parp2 Mdh2 Ybx1 Lgals1 Wls Macroh2a1 Hdgf Nhp2 Sf3b5
Cox7a2 Ppia Chd4 Cox5b Ndufab1 Suclg1 Atp5mj Ppib Ssrp1 Psmd1 Gar1 Gm11353 Ndufs6 Dynlrb1 Itgb1 Stmn1 Paxbp1 Hnrnpd Atp5f1a Ywhaq Pcna Rps26 Psmc2 Atp5f1c Tubb5
Hypk Rpl37a Rpl22l1 Cox17 Erh Uqcrq Nutf2 Snx3 Hbb-b2 Hnrnpdl Psmb8 H2az1 Taf10 Ccnb2 Cdc7 Sdhaf1 Lsm3 Il10rb Dnajc2 Anp32b Zfp207 Hspe1 Rbm17 Crip1 Rps10
Rpl41 Sod1 Septin2 Hspd1 Gm12693 Aifm1 Tfdp1 Rbbp7 Morf4l1 Pla2g12a Ndufa5 Rpl13a Polr2j Snrpd3

Down-regulated or lower (311):
Tiparp, AW549877, Ythdc1, Dr1, Ddx6, Rpl5, Lrrc58, Sun2, Ddx5, Ifi211, Rps6, Eprs1, Txnl4a, Ahcyl1, Ptov1, Rpl6, Rps5, Phxr4, Rps2, Fbxo9, Lamp1, Atf4, Nsa2, Lin7c, Smarca2,
Ppp1r18, Capza1, Ptprs, Eif5, Paip2, Frat2, Cd1d1, Lmo2, H3f3b, Oga, Rac1, Ctla2a, Grina, Med20, Vps4b, Slc25a36, Cog6, Ndrg1, Laptm4a, Slc39a7, Tpt1, Plgrkt, H2-Q7, Ddx17, Myef2,
Igkc, Crem, C79242, Irgm2, Dazap2, Ftl1-ps2, Saraf, Zbtb20, Adipor2, Mycbp2, Ccnl2, Rab24, Igf1r, AA407107, Ctsl, Cited2, Tmem234, Ubr4, Tgoln1, Slc3a2, Sft2d1, Tsc22d1, Dnajb6, Errfi1, Numa1,
Pdha1, Klf9, Becn1, Pcx, Midn, Rmnd5a, Add1, Gm10845, Sp1, Bach1, 4833441D16Rik, H2-Aa, Tbl1xr1, Fos, Gpd2, Cnbp, Syf2, Arf1, Pnp, Wsb1, Zfp36l2, Rpl19, Ubp1, Ahnak, Maf1,
Fxyd5, Hnrnph1, Mef2d, Chrnb1, Procr, Etnk1, Phf23, Pnrc2, Ammecr1l, Rsrp1, Bmi1, Akirin2, Ifi203, Pttg1ip, Blcap, Hspa5, Gtpbp2, Plekhb2, Bltp3a, Rps3, Fam107b, Mcl1, Cd164, Gdi1, Pisd,
Slc20a1, Gstm1, Uba7, Adgrg1, Snrk, Sec24c, Cox7a2l, Gas5, Igkv6-23, Rps7, Mxd4, Zfp598, Ppp1r15b, Pum2, Wnk1, Trafd1, Rpl8, Pim1, Nisch, AI503316, Smad1, Vmp1, Zfp36l1, Pdxk, Kmt5a,
Eef2, B2m, Klf4, Prpf6, Ilrun, Pura, Dnttip2, Ier2, GM19558, Zfp36, Wdr45, Armcx2, Dennd5a, Nbr1, Sqstm1, Ankrd33b, Rab5if, AU020206, Smc4, Hspa1a, Srsf6, Ptp4a1, Ppp2cb, Tnpo2, Lats2,
Ogt, Pcbp1, Gm7367, Son, Rps3a1, Rnf181, Rps4x, Gabarapl1, Tia1, Kctd10, Nfkb1, Ylpm1, Sat1, Ube2b, Klf6, Gtf2i, Nup62, Rps18-ps6, Mcfd2, Wbp1l, Zfp871, Dusp1, Golph3, Cxxc5, Srsf5,
Zfand5, Macf1, Kctd12, Fth1, H2-D1, Mprip, Rpl21, Dctn6, Rab18, Jarid2, Tagln2, Cdc42se1, Dstn, Ptpn1, Adgrg3, Rnf11, Paip2b, Serpina3g, Glud1, Cenpa, Mir142hg, Mat2a, Eif2s3y, Cd93, Itsn1,
Cytip, Rpl13, Csnk1a1, Gnai3, Arfgap2, Eef1a1, Tprg1l, Cd24a, Rpl3, Igtp, Txnip, Ski, Eif4a2, Rela, Nucleolin, Rnasek, Stk10, Fosb, Prkar1a, Jund, Rpl10, Elovl5, Msl1, Rack1, Shisa5,
Ralbp1, H2-K1, Use1, Cyb5a, Hsd3b7, Ccnd2, Gabbr1, Cd14, Dnaaf10, Eif1, Ppp2r5a, Stx4a, Csad, Rabac1, Cdc42, Trim25, Brox, Laptm5, Rplp0, Retreg1, Zkscan1, Arf4, Cltc, Sgk1, Gm6570,
Scd2, Myb, Ly6e, Slc50a1, Tgtp1, Arglu1, Ell2, Jtb, Fam98a, Zbtb2, Oaz1-ps, Eif3g, Clk1, Gm7334, Cript, P2rx4, Ctdsp2, Gnas, Sar1a, Jun, Srrm1, Rab5a, Mapk14, Tax1bp1, Nrip1,
Stat6, Actg1, Ctla2b, Tmem176b, Inppl1, Sumo1, Zfp281, Smpdl3a, Fnbp4, Tacstd2, Qars1

Gene list: 5-Fluorouracil 3385 mouse GSE1559 sample 3637
Study: GSE1559
